Organism: Mus musculus
Source: Enrichr library RNAseq Automatic GEO Signatures Mouse
Set type: genes differentially expressed between conditions of a GEO RNA-seq study

Up-regulated or higher (250):
3110001I22RIK Acaa1b Acnat1 Acy3 Ada Adamts5 Adgrd1 Ahi1 Amd2 Ankrd34b Ankrd44 Apex2 Arl4c Arsi Asb7 Asic4 Atp6v1c2 B3galnt2 B430218F22Rik Birc5 C77370 C8g Casp8ap2 Cbfb Ccdc30
Ccdc73 Ccne1 Ccser2 Cd79a Cd83 Cdh12 Ces5a Cgas Chml Cibar2 Cimip2c Clec10a Csmd3 Ctxn3 Cuedc1 Cytl1 D830039M14Rik D930048N14Rik Dcbld1 Dll1 Dll3 Dlx5 Dlx6 Dnase1l2 Doc2g
E030030I06Rik Ebf2 Eea1 Elavl2 Epcip Ercc8 Erich6 F2r Fam13a Fam199x Fbxl9 Fchsd2 Fibin Fignl2 Fstl5 Fzd2 Gabrg1 Gkn3 Gla Glra2 GM10172 Gm10600 Gm12106 GM20699 Gm20878
Gm2237 Gm3002 Gm3468 Gm3667 Gm43960 Gm5124 Gm7206 Gm7334 Gm9396 Gm973 Gnat1 Gpc3 Gpr101 Gpr50 Grb10 Grk4 Guf1 Gypc Haus3 Hecw1 Hic2 Hmgb3 Homer2 Homez Hs3st3b1
Hs6st2 Htr1f Igdcc3 Il1r1 Il6ra Ints12 Ints2 Isl1 Isy1 Kcnb2 Kcnk3 Khdrbs2 Kitl Klf5 Krt12 Kyat1 Lcorl Lgr4 Lrrn4 Lrrcc1 Lrrn4cl Ebf3 Mecom Mettl6 Mgst2
Mllt10 Msln Mtfr1 Mtss1 Negr1 Neto2 Nexn Nol4 Npat Nr1h3 Nrarp Nrsn2 Ntng1 Nup153 Nxpe4 Ofd1 Ogn Oprl1 Osr1 Otoa Pak1ip1 Palb2 Parp11 Pcdh11x Pcdh15
Phf8 Plac9 Plekhd1 Prkg2 Prss50 Psme2b Rab3b Rabl3 Ramp3 Rbm24 Rbms3 Rdh1 Rep15 Resp18 Rflna Rhbdf2 Rictor Rnf113a1 Rnf152 Rora Samd10 Sds Scel Scn9a Sergef
Sfmbt2 Six3 Slc17a6 Slc17a8 Slc22a6 Slc27a2 Slc5a7 Slc6a20a Slc7a3 Slc9b2 Slco4a1 Slitrk6 Sln Snx8 Sp4 Spaca9 Spag5 Spag8 Sphk1 Ssbp2 St8sia6 Styxl1 Taf4b Tcf7l2 TCTE3
Tekt4 Tet2 Tfap2a Tfrc Timp3 Tmco5a Tmie Tmprss11b Tmprss11g Trmt10a Trmt9b Trub1 Tshb Ttc13 Tubgcp3 Twist2 Ubn2 Uimc1 Unc5d Upb1 Ush1g Usp42 Utp14b Uvssa Vrk1
Vstm4 Vwc2 Wnt11 Wnt16 Wnt6 Wtap Xkr8 Zbtb41 Zcchc12 Zfhx3 Zfp275 Zfp300 Zfp318 Zfp385b Zfp433 Zfp644 Zfp65 Zfp711 Zfp788 Zfp809 Zfp9 Zfp941 Zfp943 Zfx Zic5

Down-regulated or lower (250):
1700003E16Rik, 4933424G06Rik, 4933427G23Rik, Acsf2, Adgre1, Ahnak, Aifm1, Alox5, Anxa6, Apbb1ip, Apobec1, Apobr, Arhgap11a, Arsk, Atoh8, B3gnt9, Bmp3, C1ql2, C3, C5ar1, Ca5b, Ca7, Cabp7, Capn12, Capza1-ps1,
Cpb1, Ccdc121, Ccdc13, Ccdc14, Ccl2, Ccnf, Ccr5, Ccsap, Cd86, Cdca7l, Cdk5rap1, Cdkn1a, Cdr1, Ceacam2, Cela1, Cela2a, Chchd2l2, Chd1l, Chst14, Chtf18, Cideb, Ckap2l, Clec4a3, Clp1, Col5a2,
Col5a3, Cpz, Creld1, Creld2, Cst7, Cysltr1, Dach2, Daglb, Dbh, Dcst2, Dctd, Ddx51, Decr1, Derl3, Diaph3, Dnal4, Dpp4, Drd1, Dsn1, Dtx3l, Dynlt2a2, E2f4, Edem2, Ehd1, Eif2b1,
Enkd1, Nbl1, Fam111a, Fam187b, Fbxo7, Fcgr2b, Fcgr3, Fcrl2, Fermt3, Fes, Foxb2, Gfap, Gfod2, Ghsr, Gimap6, Gm14018, Gm14569, Gm18186, Gm37601, Gm5869, Gm6565, Gm8974, Gm9531, Gpnmb, Gpr55,
Gpr84, Gsap, Gvin4, H1f4, H4c12, Has2, Hdac10, Hexd, Hgd, Hmgn2-ps, Hpdl, Htra4, Iffo1, Igfbp6, Ighm, Igsf9, Igtp, Iigp1, Il15ra, Il1rapl2, Il34, Iqank1, Irag2, Irf8, Itpka,
Kash5, Kcnip3, Kcnj8, Kcnk1, Lcor, Lemd2, Lhpp, Lmcd1, Lnp1, Lrrc10b, Lrrfip2, Ly9, Metrnl, Mindy1, Mki67, Mkrn2, Mks1, Mmp2, Mmp28, Myo1f, Nat1, Necab3, Nek6, Nek8, Nlrc5,
Nlrp3, Nusap1, Oas2, Oas3, Oasl1, Olfml3, P2rx4, P2ry13, P2ry6, Parp12, Pate2, Pcdhgb8, Pde8b, Pdk1, Pdlim1, Phf11c, Pik3ap1, Pik3r1, Plau, Plekha2, Plod3, Plpp4, Pml, Pnlip, Pnliprp1,
Pola2, Ppil2, Prm3, Proser3, Try4, Rad21l, Rasal3, Rasl10a, Rasl12, Rdh12, Rgs20, Rimbp3, Rin2, Rmnd5b, Rnf213, Rnpep, RP23-145I16.3, Rpl34-ps1, Rprm, Runx2, Sash3, Scn1b, Sdc1, Selplg, Serinc2,
Serpina3n, Sgsm3, Skap2, Skint8, Slc11a1, Slc25a13, Slc27a3, Slc29a2, Slc7a4, Snx9, Sp7, Spidr, St6galnac4, Stat6, Stx1a, Suv39h2, Svop, Tamalin, Tbxa2r, Tdrd1, Thbs4, Timeless, Tlr1, Tmc6, Tmco6,
Tmem119, Tmem132a, Tmem170, Tmem67, Tmod1, Tpt1-ps3, Treml6, Trnp1, Tspan15, Tspan31, Ttc22, Ttc23, Ubc, Ubl7, Usp43, Vsir, Vwa1, Wdr55, Xbp1, Ypel4, Zdhhc6, Zfp217, Zfp61, Zfp983, Zng1

Gene list: Crispra-Mediated Kcna1 Decreases Rodent GSE133554 2
Study: GSE133554
